Organism: Homo sapiens
Source: Enrichr library LINCS L1000 Chem Pert
Set type: genes differentially expressed after treatment with a drug or compound
Resource: https://clue.io/

Up-regulated or higher (49):
ID2, IGHD, RPS27L, GLUL, MTSS1, GUSBP11, JCHAIN, ARL6IP5, GSN, WARS1, IGKV1-5, PIK3R1, CCND2, CYP26B1, ABHD6, SNAP25, NRCAM, CXCL12, TMT1A, XBP1, IGKV4-1, ADD3, FLG, CLCA1, TYRP1,
FABP1, QPRT, NUPR1, DDIT4, CDKN1B, IGLV2-23, TSC22D3, IGLJ3, IFNGR1, TNS1, APOE, RBP1, TSPAN13, ZIC1, VAV3, PHGDH, FBXO11, MFAP4, RGS1, ITM2A, AUTS2, MAP2K5, KCNJ16, PSAT1

Down-regulated or lower (90):
- EPHA2 (EPH receptor A2)
- ADGRF5 (adhesion G protein-coupled receptor F5)
- SPRY4 (sprouty RTK signaling antagonist 4)
- PLAU (plasminogen activator, urokinase)
- SERPINE2 (serpin family E member 2)
- COL1A1 (collagen type I alpha 1 chain)
- DUSP4 (dual specificity phosphatase 4)
- HS3ST1 (heparan sulfate-glucosamine 3-sulfotransferase 1)
- PMP22 (peripheral myelin protein 22)
- IER3 (immediate early response 3)
- CLDN4 (claudin 4)
- TACSTD2 (tumor associated calcium signal transducer 2)
- ADORA2B (adenosine A2b receptor)
- CEACAM6 (CEA cell adhesion molecule 6)
- SOX9 (SRY-box transcription factor 9)
- DUSP5 (dual specificity phosphatase 5)
- MS4A3 (membrane spanning 4-domains A3)
- WWTR1 (WW domain containing transcription regulator 1)
- EGR1 (early growth response 1)
- THBD (thrombomodulin)
- ITGA6 (integrin subunit alpha 6)
- ADRB2 (adrenoceptor beta 2)
- TICAM1 (TIR domain containing adaptor molecule 1)
- CD24 (CD24 molecule)
- TNC (tenascin C)
- TNFRSF21 (TNF receptor superfamily member 21)
- CD55 (CD55 molecule (Cromer blood group))
- JMJD6 (jumonji domain containing 6, arginine demethylase and lysine hydroxylase)
- HOXB2 (homeobox B2)
- SPP1 (secreted phosphoprotein 1)
- FOSL1 (FOS like 1, AP-1 transcription factor subunit)
- SLCO4A1 (solute carrier organic anion transporter family member 4A1)
- G0S2 (G0/G1 switch 2)
- TCIM (transcriptional and immune response regulator)
- HP (haptoglobin)
- RUNX1 (RUNX family transcription factor 1)
- RGCC (regulator of cell cycle)
- MIR22HG (MIR22 host gene)
- CD200 (CD200 molecule)
- ENC1 (ectodermal-neural cortex 1)
- GRPEL1 (GrpE like 1, mitochondrial)
- FOSB (FosB proto-oncogene, AP-1 transcription factor subunit)
- KCNN4 (potassium calcium-activated channel subfamily N member 4)
- C2CD2 (C2 calcium dependent domain containing 2)
- PLAUR (plasminogen activator, urokinase receptor)
- DUSP6 (dual specificity phosphatase 6)
- COL10A1 (collagen type X alpha 1 chain)
- PDP1 (pyruvate dehydrogenase phosphatase catalytic subunit 1)
- LTF (lactotransferrin)
- STC1 (stanniocalcin 1)
- CDC25A (cell division cycle 25A)
- ODC1 (ornithine decarboxylase 1)
- LDLR (low density lipoprotein receptor)
- ARHGEF2 (Rho/Rac guanine nucleotide exchange factor 2)
- PNO1 (partner of NOB1 homolog)
- SINHCAF (SIN3-HDAC complex associated factor)
- PHLDA1 (pleckstrin homology like domain family A member 1)
- SFTPB (surfactant protein B)
- IER2 (immediate early response 2)
- TSC22D2 (TSC22 domain family member 2)
- MAFF (MAF bZIP transcription factor F)
- STX1A (syntaxin 1A)
- CCN1 (cellular communication network factor 1)
- LIF (LIF interleukin 6 family cytokine)
- SERPINB2 (serpin family B member 2)
- SLC20A1 (solute carrier family 20 member 1)
- PHLDA2 (pleckstrin homology like domain family A member 2)
- MAP2K3 (mitogen-activated protein kinase kinase 3)
- CXCL8 (C-X-C motif chemokine ligand 8)
- ZFP36L1 (ZFP36 like 1 zinc finger CCCH-type)
- CCN2 (cellular communication network factor 2)
- MYC (MYC proto-oncogene, bHLH transcription factor)
- EGR3 (early growth response 3)
- ADIRF (adipogenesis regulatory factor)
- C3orf52 (chromosome 3 open reading frame 52)
- GLIPR1 (GLI pathogenesis related 1)
- F3 (coagulation factor III, tissue factor)
- TMEM158 (transmembrane protein 158)
- VIM (vimentin)
- CSNK1E (casein kinase 1 epsilon)
- TM4SF1 (transmembrane 4 L six family member 1)
- GUCY1A1 (guanylate cyclase 1 soluble subunit alpha 1)
- HBEGF (heparin binding EGF like growth factor)
- NR4A2 (nuclear receptor subfamily 4 group A member 2)
- OSBPL10 (oxysterol binding protein like 10)
- UGCG (UDP-glucose ceramide glucosyltransferase)
- EREG (epiregulin)
- RRS1 (regulator of ribosome synthesis 1)
- HES1 (hes family bHLH transcription factor 1)
- NR4A1 (nuclear receptor subfamily 4 group A member 1)

Gene set: LJP005 MCF10A 3H-erlotinib-10
